CPC013 MCF7 6H-BRD-U37049823-10.0
Homo sapiens, Enrichr library LINCS L1000 Chem Pert

Set type: genes differentially expressed after treatment with a drug or compound
Resource: https://clue.io/

Up-regulated or higher (96):
TAF1A, SNCA, TRIM13, HLA-DQB1, IGF1R, CEP76, PPFIBP1, CCND2, ATP2B1, HLA-DRA, PROS1, IL22RA1, TGM2, NPDC1, SMYD3, PTGDR, ARHGAP33, IGF2R, IGHM, BATF, CLTA, CACYBP, CPNE6, BHLHE40, CCKBR,
VCAM1, H2BC4, APEH, DYRK2, TALDO1, ASRGL1, EI24, HBB, SNX6, RASL12, MACROH2A1, ADAMTS7, EDA, OPRM1, CHRDL1, JUN, PTPRC, TMT1A, CEP104, DSG2, SLC26A1, FAIM, IGFALS, GPD2, CLPX,
TMEM230, BNC2, CIZ1, ALG8, C2CD5, STK10, PDE4DIP, ENPP1, DNAJC6, BTF3P11, SMNDC1, BCKDK, TLCD3A, ABCD3, CDC14B, C1orf56, CPSF7, LAMB4, L1CAM, ACTL7A, CBFA2T2, LOXL1, EP400, WFDC8, CDH3,
BTN3A2, ADH5, BCL10, ODR4, FZD1, NAXD, CTSZ, TANC2, KCNK5, FRMPD1, ITGA7, APOC1, CARMIL1, DLGAP4, PAGR1, HUS1, APMAP, CR2, ALPG, DKFZP434A062, NOTCH1

Down-regulated or lower (34):
ICAM3, CCL13, ACAA1, FBN1, AGPAT4, TIMM9, DPP6, HADHB, GYPA, ZNF83, CDC16, CLSPN, STAT3, ZNF586, ATP5MJ, ALDH9A1, NUP188, ATP8B2, TUBB6, ALDOA, EEF1D, SH3BP5, CNOT4, NR4A2, ANO10,
B3GNT1, LINC00339, PTPRK, CALM1, ZSCAN16, ZSCAN12, FGFR2, ZZEF1, ZYX
